# 1-Methylisoquinoline

Organism: Homo sapiens
Source: Enrichr library LINCS L1000 Chem Pert Consensus Sigs
Set type: genes differentially expressed after treatment with a drug or compound
Resource: https://maayanlab.cloud/sigcom-lincs/#/Download

Up-regulated or higher (245):
ACLY, ACOX2, ACP6, ACYP1, ADD3, ADGRG2, ADO, AHNAK2, AKAP12, AKR1B1, AKR1B10, AKR1C2, AKR7A2, ALAD, ALDH1A1, ALDH1A3, ALDH3A1, ALDH3A2, ANPEP, APMAP, ARL6IP5, ARRB2, ASRGL1, BCL6, BIK,
C2, CALCA, CAPRIN2, CCL20, CCL5, CCR2, CD36, CD3D, CD96, CDC14B, CDC20, CDC25B, CDKN3, CEBPA, CEMIP2, CHGB, CHST11, CIAO3, CILP, CKB, CLEC11A, CNOT4, COL10A1, COL14A1, COL5A2,
COMP, COX6B1, CRYBG3, CSGALNACT1, CST7, CSTA, CXCL3, CXCL5, CYP4B1, DACH1, DDX3Y, DHRS3, DHRS9, DNAJC9, DSP, ECM2, EFHD2, EGFL6, EIF1AY, ELP5, EPB41L4B, ERO1A, EYA2, FABP4, FAIM,
FGF13, FGF9, FKBP1B, FYB1, G6PD, GABRE, GABRP, GAS1, GATM, GLG1, GLRX5, GNAS, GNLY, GPD1L, GPI, GSTT1, GTF3A, GTPBP8, GZMA, GZMB, GZMH, GZMK, HACD2, HEBP2, HLA-DQA1,
HLTF, HMGB3, HPRT1, HSD11B1, HSP90AA1, HSPA12A, HSPH1, IARS2, IFRD2, IGF1, IGFBP2, IKZF1, IMPA1, INHBB, ISL1, ISLR, KCTD12, KDM5D, KLF5, KLK10, KRT13, KRT19, KRT6A, KRT7, KRT81,
LAMA2, LAMB1, LCK, LCN2, LEF1, LGR5, LIMK2, LPAR6, LTA4H, MAF, MFAP5, MLF1, MLPH, MMD, MRPS16, MSL1, MUC4, NAXD, NBL1, NCK1, NDRG1, NEBL, NFKBIB, NKG7, NPC2,
NR1H3, NR2F1, NR2F6, NRCAM, NUPR1, OGN, OLFML2A, PAN2, PCSK5, PDCD4, PDGFD, PELI2, PGD, PITX1, PLAAT3, PLAAT4, PLBD1, POLR2I, PPARG, PPP2R1B, PRF1, PRKAR2B, PRKCA, PRKCD, PSAP,
PTGER2, PTGES, PTTG1, PVALB, QDPR, QPCT, RARRES1, RCBTB2, REEP5, REG3A, RFNG, RHCG, RIOX2, RNF167, RPS4Y1, RTN3, RTRAF, S100A10, S100A2, S100A8, S100P, SC5D, SCD, SCML1, SCNN1A,
SCPEP1, SERPINE2, SERPINF1, SERPINI1, SFRP4, SLIRP, SMARCA1, SMC6, SMYD2, SNTB1, SORD, SORL1, SPAG16, SPINT2, SQLE, SRSF1, SRSF6, ST6GAL1, ST6GALNAC2, STAT4, STEAP1, SUCLG2, SYBU, TARP, TAX1BP3,
TBC1D31, TBCB, TLR4, TMEM230, TMX4, TNFAIP2, TNFAIP3, TP53I3, TPD52, TSEN2, TUBB, UBE2E3, UBR7, USP9Y, VAT1, VTCN1, WASHC3, WWOX, ZBED2, ZC2HC1A

Down-regulated or lower (248):
EPHB6, PLIN2, MMP3, EZR, NFU1, CDK18, BHMT, PRKAR1A, CASQ1, SMC1A, TENT5A, RHOB, THBS1, YRDC, EHD2, BCL2A1, PLA2G2A, RGCC, SLC17A3, MRTFB, EEF1A2, C4BPA, MT1M, GPR143, CBFA2T3,
TNC, ALDH8A1, GPR37, PTPRZ1, BEX1, HSPB8, WNT5B, QPRT, PHIP, HPCA, ISG15, ABCB4, DST, CRYM, GBA3, PPM1B, CLIC4, DUSP1, MYH2, SWAP70, PUDP, PPP1R1A, CRK, F2RL1, BHMT2,
FCN3, DDN, ADCY9, SLC22A1, CD44, SIK1, CTDSP2, DHX40, RSL1D1, MYRF, MAST4, HSD17B6, COL2A1, ARG1, GEM, TPBG, PER1, MN1, NDNF, SCRG1, COG7, BBOX1, FBXW12, C4BPB, PSMD2,
BASP1, SRGN, P3H2, EGR3, ZNF721, PIK3C2A, ADM, HAL, CORO1C, FOXG1, TPM2, ERBIN, JMJD6, ITM2A, ATP10D, NES, KCNN3, GHR, FAM131A, AQP1, ATN1, MACF1, WFDC1, ADCY1, FOXC1,
GNPTAB, MS4A4A, KDM6A, TFF1, KANK1, PELI1, EIF5A, AQP4, DNASE1L3, SLC35D1, ACAT2, MMP9, IL1R2, CD86, SERPINA1, SUCO, GDF15, SALL1, CYTL1, RNF115, TNNI2, OLFM1, PHC1, RHOF, ADGRE5,
SIRT3, SH2B2, TPD52L1, SHC1, CA2, DDX21, HPD, DCHS1, ARPP19, PDE2A, VNN1, APPBP2, MYBPC1, SLN, NOTCH2NLA, BGN, ATP8B1, MARCO, CHAC1, MAOB, ARMCX2, PTPN13, RNF128, TDO2, MPC1,
RGS1, KLF10, DAPK1, BDNF, FLNC, VPS72, PLK2, JCHAIN, FOXJ3, CXCL14, ZNF160, KPNA6, ALDOB, NTS, MYBPC2, YTHDF1, MICAL2, MSRB1, SEC14L1, TYRP1, SLC38A2, SFTPA2, TMEM158, PYCARD, IL6,
IER5, MED13L, PDZK1, PPP2R3A, TAOK3, CPE, LAPTM5, UBB, ERG, NR4A3, MAPT, EIF1AX, CA12, P2RX1, NNMT, TIMM9, KCNJ16, NXN, PCDHGA3, NCOR2, MTHFD2, PYGM, MT1E, NR4A2, EPPK1,
DMBT1, MYH1, DNAJA3, LCE2B, SLC17A1, OMG, GUCY1A1, PDLIM3, MYH10, ETS2, WEE1, VSIG4, PTPN3, COX7A1, NPY1R, FHL1, PMEL, CHI3L1, MYOM1, IPO13, FOLR1, SOSTDC1, TFPI2, KDELR3, AGT,
DAB2, ARMCX3, SGK1, PIGR, TOB1, PDPN, AHSG, APOC3, BCAS3, CD300A, ENPP1, CDSN, PLG, ATP2B1, DENND2A, CREBBP, PSIP1, CD40, GABRB1, CGA, IL6ST, COL4A5, TGFB1
